Gene list: CPC012 MCF7 6H-BRD-K61717269-10.0
Species: Homo sapiens
Database: Enrichr library LINCS L1000 Chem Pert
Set type: genes differentially expressed after treatment with a drug or compound
Resource: https://clue.io/

Up-regulated or higher (114):
- DCK (deoxycytidine kinase)
- CBLL1 (Cbl proto-oncogene like 1)
- GADD45B (growth arrest and DNA damage inducible beta)
- CYP51A1 (cytochrome P450 family 51 subfamily A member 1)
- CLU (clusterin)
- ADAMTS8 (ADAM metallopeptidase with thrombospondin type 1 motif 8)
- AKR1C1 (aldo-keto reductase family 1 member C1)
- HS3ST3A1 (heparan sulfate-glucosamine 3-sulfotransferase 3A1)
- NR4A3 (nuclear receptor subfamily 4 group A member 3)
- APOE (apolipoprotein E)
- ARHGAP19 (Rho GTPase activating protein 19)
- ABCA4 (ATP binding cassette subfamily A member 4)
- SLC27A3 (solute carrier family 27 member 3)
- TANK (TRAF family member associated NFKB activator)
- PRCP (prolylcarboxypeptidase)
- EIF3M (eukaryotic translation initiation factor 3 subunit M)
- CDH6 (cadherin 6)
- RADX (RPA1 related single stranded DNA binding protein, X-linked)
- C1orf35 (chromosome 1 open reading frame 35)
- COLGALT2 (collagen beta(1-O)galactosyltransferase 2)
- AASS (aminoadipate-semialdehyde synthase)
- GHR (growth hormone receptor)
- CD164 (CD164 molecule)
- CILP (cartilage intermediate layer protein)
- NOSIP (nitric oxide synthase interacting protein)
- ACVR1 (activin A receptor type 1)
- CARMIL1 (capping protein regulator and myosin 1 linker 1)
- ASMTL (acetylserotonin O-methyltransferase like)
- FRZB (frizzled related protein)
- CLDN7 (claudin 7)
- ENSA (endosulfine alpha)
- IFT122 (intraflagellar transport 122)
- ADCY2 (adenylate cyclase 2)
- CEP68 (centrosomal protein 68)
- PPM1G (protein phosphatase, Mg2+/Mn2+ dependent 1G)
- CD44 (CD44 molecule (IN blood group))
- C19orf53 (chromosome 19 open reading frame 53)
- GUF1 (GTP binding elongation factor GUF1)
- SH3BP5 (SH3 domain binding protein 5)
- GHRHR (growth hormone releasing hormone receptor)
- HEMK1 (HemK methyltransferase 1, mitochondrial release factors N(5)-glutamine)
- DHRS12 (dehydrogenase/reductase 12)
- NKAPD1 (NKAP domain containing 1)
- CD300A (CD300a molecule)
- FLJ42627 (uncharacterized LOC645644)
- EDDM3B (epididymal protein 3B)
- CACYBP (calcyclin binding protein)
- BRAP (BRCA1 associated protein)
- CCDC144A (coiled-coil domain containing 144A)
- BTF3P11 (basic transcription factor 3 pseudogene 11)
- ADH5 (alcohol dehydrogenase 5 (class III), chi polypeptide)
- GRN (granulin precursor)
- FAM135A (family with sequence similarity 135 member A)
- AREG (amphiregulin)
- TCP11L1 (t-complex 11 like 1)
- RAP1GAP (RAP1 GTPase activating protein)
- CEP76 (centrosomal protein 76)
- IFNW1 (interferon omega 1)
- JMJD7 (jumonji domain containing 7)
- XIST (X inactive specific transcript)
- DRD1 (dopamine receptor D1)
- EYA2 (EYA transcriptional coactivator and phosphatase 2)
- ASPH (aspartate beta-hydroxylase)
- CCDC81 (coiled-coil domain containing 81)
- DGCR6L (DiGeorge syndrome critical region gene 6 like)
- CENPS (centromere protein S)
- CEP164 (centrosomal protein 164)
- EPS8L2 (EPS8 signaling adaptor L2)
- APEH (acylaminoacyl-peptide hydrolase)
- ASGR2 (asialoglycoprotein receptor 2)
- ERAL1 (Era like 12S mitochondrial rRNA chaperone 1)
- JPT2 (Jupiter microtubule associated homolog 2)
- CD3E (CD3 epsilon subunit of T-cell receptor complex)
- DDB2 (damage specific DNA binding protein 2)
- APC (APC regulator of Wnt signaling pathway)
- CALY (calcyon neuron specific vesicular protein)
- PAX4 (paired box 4)
- CAMTA1 (calmodulin binding transcription activator 1)
- GK (glycerol kinase)
- MIA2 (MIA SH3 domain ER export factor 2)
- APOA1 (apolipoprotein A1)
- TBC1D1 (TBC1 domain family member 1)
- RNASET2 (ribonuclease T2)
- CDC40 (cell division cycle 40)
- REG1CP (regenerating family member 1 gamma, pseudogene)
- C11orf71 (chromosome 11 open reading frame 71)
- NPM1 (nucleophosmin 1)
- PPP1R17 (protein phosphatase 1 regulatory subunit 17)
- APOOL (apolipoprotein O like)
- TIMCC (TIM double twin CX3C motif chaperone)
- STAT3 (signal transducer and activator of transcription 3)
- AP3D1 (adaptor related protein complex 3 subunit delta 1)
- SLC2A6 (solute carrier family 2 member 6)
- APC2 (APC regulator of Wnt signaling pathway 2)
- FAIM (Fas apoptotic inhibitory molecule)
- ABCF2 (ATP binding cassette subfamily F member 2)
- ARHGAP22 (Rho GTPase activating protein 22)
- NPM3 (nucleophosmin/nucleoplasmin 3)
- TRIM13 (tripartite motif containing 13)
- BIRC2 (baculoviral IAP repeat containing 2)
- FBXL12 (F-box and leucine rich repeat protein 12)
- PLCE1 (phospholipase C epsilon 1)
- DPYSL4 (dihydropyrimidinase like 4)
- BZW1 (basic leucine zipper and W2 domains 1)
- TLCD3A (TLC domain containing 3A)
- KIR2DS5 (killer cell immunoglobulin like receptor, two Ig domains and short cytoplasmic tail 5)
- STIMATE (STIM activating enhancer)
- APBA1 (amyloid beta precursor protein binding family A member 1)
- GTF2H3 (general transcription factor IIH subunit 3)
- CPD (carboxypeptidase D)
- BCLAF1 (BCL2 associated transcription factor 1)
- DCAF11 (DDB1 and CUL4 associated factor 11)
- RFX5 (regulatory factor X5)
- BTD (biotinidase)

Down-regulated or lower (44):
- ALDH9A1 (aldehyde dehydrogenase 9 family member A1)
- ALDOA (aldolase, fructose-bisphosphate A)
- ANK2 (ankyrin 2)
- APAF1 (apoptotic peptidase activating factor 1)
- ARHGDIB (Rho GDP dissociation inhibitor beta)
- ARID3B (AT-rich interaction domain 3B)
- ATP2A3 (ATPase sarcoplasmic/endoplasmic reticulum Ca2+ transporting 3)
- ATP5MJ (ATP synthase membrane subunit j)
- ATP8B2 (ATPase phospholipid transporting 8B2)
- BAD (BCL2 associated agonist of cell death)
- CD3G (CD3 gamma subunit of T-cell receptor complex)
- CD4 (CD4 molecule)
- CDKL5 (cyclin dependent kinase like 5)
- CDKN1C (cyclin dependent kinase inhibitor 1C)
- CLEC1B (C-type lectin domain family 1 member B)
- CNIH1 (cornichon family member 1)
- CNNM3 (cyclin and CBS domain divalent metal cation transport mediator 3)
- CWC25 (CWC25 spliceosome associated protein)
- DAXX (death domain associated protein)
- EID1 (EP300 interacting inhibitor of differentiation 1)
- GPATCH3 (G-patch domain containing 3)
- H2BC5 (H2B clustered histone 5)
- HROB (homologous recombination factor with OB-fold)
- HSPA13 (heat shock protein family A (Hsp70) member 13)
- IFT74 (intraflagellar transport 74)
- ITIH3 (inter-alpha-trypsin inhibitor heavy chain 3)
- KCNK7 (potassium two pore domain channel subfamily K member 7)
- LILRB3 (leukocyte immunoglobulin like receptor B3)
- LPAL2 (lipoprotein(a) like 2 (pseudogene))
- LSM14A (LSM14A mRNA processing body assembly factor)
- LSR (lipolysis stimulated lipoprotein receptor)
- MYL9 (myosin light chain 9)
- OXCT1 (3-oxoacid CoA-transferase 1)
- PRUNE1 (prune exopolyphosphatase 1)
- PTPN21 (protein tyrosine phosphatase non-receptor type 21)
- RPN1 (ribophorin I)
- SFRP1 (secreted frizzled related protein 1)
- TFDP1 (transcription factor Dp-1)
- TNFRSF4 (TNF receptor superfamily member 4)
- VPS26C (VPS26 endosomal protein sorting factor C)
- ZNF365 (zinc finger protein 365)
- ZNF783 (zinc finger protein 783)
- ZNHIT3 (zinc finger HIT-type containing 3)
- ZNHIT6 (zinc finger HIT-type containing 6)
